Gene list: Semaxanib
Species: Homo sapiens
Database: Enrichr library LINCS L1000 Chem Pert Consensus Sigs
Set type: genes differentially expressed after treatment with a drug or compound
Resource: https://maayanlab.cloud/sigcom-lincs/#/Download

Up-regulated or higher (245):
KDM5D HACD1 SRC ARG2 G3BP1 FAM117A TRIM16 LYPD1 SLCO3A1 ITGB2 IL1R1 PDE10A TMEM158 ALDH1A3 RNF144A GPX1 ITGB6 GSTM3 TLE4 CDH6 SC5D GALNT12 ITGBL1 FBN1 STAT1
ABCC3 NPY ABHD4 ADIPOQ HLA-F ATP8A1 BEX4 CDH11 RAB13 PSMB8 ST3GAL5 AKR7A2 TIPARP ADCY3 NR2F1 CCL2 FBLN1 AKR1B1 KRT13 IRS2 TPM4 GAS1 CD9 ACVR1 CASD1
ATP1A2 GAS7 PGD PHF20 C1R GNA15 DHRS3 PEG10 HLA-G CYB5A PPP3CA SPP1 RGCC EREG HK2 KCNS3 HIC2 MMP2 TGFBR2 PENK ADD3 LRP8 DUSP2 CRISP3 MEIS1
FRY MAVS SPEN CD99 DPYSL3 PARP2 GNAS RARRES2 DPYD ACTB RRS1 PPP1R1A ITGAE ZFP36L1 ALDH3A1 SERPINB2 CD52 SORL1 SET PRKCB MB CKM FHIT HOXB2 LPAR6
ID4 RHOBTB3 FABP4 TMX4 OBSL1 KIF20A TOB2 F3 RAD23B LPL TKT SLC7A11 DUSP10 TMEM230 EIF5 MYH2 ITPR1 HSPA8 PXDN MEIS2 KRT18 THBS2 ATP2A1 COLEC12 EFEMP1
CADM1 CEMIP SNRPD2 NR4A2 NID1 AGR2 GNAI1 PDGFC CPE HEATR1 CHN1 ITGA6 PDGFD FABP5 EIF1AY ASPH SLN MPRIP MPHOSPH8 TNIK PHLDA1 ABCC1 GNG11 CNN3 G6PD
CLEC11A FZD2 NCAPD3 APEX1 KHNYN PPP1R3C RPS4Y1 RGS16 ID1 DNAJA3 PACSIN2 PRKCH SFRP4 TXNRD1 NLRP2 ABCC5 ECM1 CASP8 CILP SSBP2 MYH10 CORO2A LDOC1 HOPX PTN
DHRS2 DDX3Y PTPN13 SERTAD2 ADGRG2 SRPRA POLR3E VPREB3 ZHX2 APLP2 NQO1 SUOX HBD CHRDL1 SVIL ELANE ZNF652 FEZ1 LEF1 BMP4 WASHC4 PRKCA AKR1C2 RANBP1 NSMAF
HLA-B CDC25B TNS3 TNNC1 LTA4H METRN TGFBI IGFBP6 TFAP2C SVEP1 SNRPB BST2 PFKM PRPF4 ELF1 TMEM43 MN1 PDGFRL BEX3 LDHB SALL2 CDC20 COCH EEF1A2 CHMP6
CCNB2 PLEKHM1 HNRNPA0 LRP1 PTPRM CYP1B1 TBL1X IER3 LPIN1 UBA7 PLAU HSPB7 SPOCK1 CHD7 F13A1 RFX5 C2CD2 MMP7 COQ8A EGR2

Down-regulated or lower (248):
GC CYP3A5 DYNLT3 GRB14 ABCB1 COLEC11 CFHR2 IFI27 C1QB MAPKAPK2 MICAL2 MMP3 LGALS4 MT1HL1 SLC25A14 TENT5C F2RL1 CCL4 ANGPTL3 PROM1 SLC27A2 C4BPB APBB2 FABP1 STK26
AAMDC APOH PON3 TFF1 F8 GK ISG20 LYN PSAT1 KIAA0040 ACSL4 ALDH8A1 SNX10 SERPINA3 LRRFIP1 APOM MECOM TDO2 SLC39A14 KRT5 MARCKS ORM1 RIMBP2 RCAN1 CLEC2B
NFATC3 UGT2B4 VSNL1 CAPN6 CALML4 RHOB SMC1A PBLD RGS2 MGAM CBX1 TUBB2A SERPINA5 C4BPA BBOX1 VTN PCSK1N UGT2B28 SLC22A1 MT1G F9 IGFBP1 HOXC6 SGPP1 VEGFA
CCND1 CXCL6 MUC2 GIPC2 CYP3A4 RBBP8 CLIC5 ENPP2 KLK11 BGN FGF9 CAV2 MMP10 MAGEA12 PON1 OASL SEC62 IDO1 FPR1 NFIB PCK1 SGK1 DDAH1 CP VNN1
PDZK1 ACE2 SCGB2A1 RBM34 FGF13 FGFR3 UGT2B15 CAV1 KRT23 CXCL13 AZGP1 PGAM1 P2RY13 RUFY3 PRAME PEG3 SOSTDC1 DIO1 SCGB2A2 SLC3A1 HMGCS2 ESR1 EPS8L2 CXCL14 CEACAM1
CRP RBPJ CXCL5 FGL1 GSTA1 UGT2A3 CYP3A7 CSF2RB HIP1R ATP6V1D SPARCL1 SLC38A1 CXCL11 AOC1 INSR SCGB1D2 STAG2 TMEM176A FGB SEMA6A CPS1 GBA3 TFF3 KLF5 KIF1A
ABCG2 MAGEA6 ESRRG SPINT2 C9 PDGFA CDK5RAP3 HAL CCL20 IFIT1 KRT14 IL17RB SERPINA1 SELENOP PIPOX PAK1 LPCAT1 DSP CDH1 CMC2 BRD2 CFDP1 SAMSN1 BCL2A1 NAT1
MAMLD1 PI3 BCHE TNFAIP6 NCALD SULT1C2 CCL8 HSPA1A OGDHL MT1E MT1X CXCL10 TNFSF10 APOB TM4SF4 ENPEP PODXL PTGS2 NNMT CX3CL1 DRC9 HSPB1 PAH CA2 EDNRB
CASP10 ENPP4 MRPS16 STC1 PERP IFIT2 FCHSD2 LRRC19 CXADR SERPINE1 MT1H PTPRN2 TMSB15A CYP2C8 YES1 CD59 GZMB UGCG DMD GCH1 SCO2 RNF128 TMEM176B IL15 MT1F
ARG1 PEBP1 GJB1 HSPA6 GSDMB PLOD2 DPYSL4 MAGEA3 SLC1A1 SNX11 HEPH AQP1 CD14 ALDOB RND3 FCGR3B ALB SFN MACF1 RSF1 RUBCNL P4HA1 KLF10
